Organism: Homo sapiens
Source: Enrichr library LINCS L1000 Chem Pert
Set type: genes differentially expressed after treatment with a drug or compound
Resource: https://clue.io/

Up-regulated or higher (50):
DCTN5, ANP32A, FSD1, ADAMTS2, TIMM9, ADAM11, ZNHIT6, PRAF2, ZNF79, NRP2, APOBEC3A, CERS4, HSPH1, PLEKHH3, ADAM28, IPO9, ZNF787, CEP164, NPRL3, ADM, SFRP1, TGM1, GYS1, BUB1, MAMLD1,
CYP2A7, CASP6, BID, PGM1, SOS2, PIGH, FOXD2, NPY4R, CPS1, TMEM132A, TNFRSF11B, FUBP1, APEX1, CTSB, GYG2, PAH, FFAR2, CRYGC, CLSPN, DNMT1, ALG12, ZNHIT3, CRYGA, ABCC8, IL27RA

Down-regulated or lower (36):
CADM4, CACYBP, PLXNA1, NR3C1, USP22, ARHGAP35, CYLC1, TJP1, ARL2BP, BRCA2, BNC2, SKP1, APOC4, BGN, LHX1, HMOX1, CDC14B, ANKRA2, CMAS, ENPP1, DPT, ITGB4, ASGR2, NQO1, ALOX5AP,
CASKIN2, CALY, NMT1, NPAS1, ADCK2, IPO7, COX16, APOD, HSPG2, CALU, DSG2

Gene set: CPC015 A375 6H-remacemide hydrochloride-10.0
